Organism: Homo sapiens
Source: Harmonizome dataset CM4AI KOLF21J CRISPRi Gene Perturbation Atlas
Set type: gene perturbation
Association: gene-gene perturbation associations by differential expression of gene A following perturbation of gene B
Measurement: gene expression by RNA-seq

Increased expression (291):
TAS2R5 EPPIN PKP1 PKD1L1 DRICH1 PDZD9 FRMD1 AADACL3 GDNF FNDC7 GYPB HCRTR2 ARHGEF15 OR2A42 SERPINA10 SERPINA11 NRN1 WEE2 SRL EGFLAM LRRD1 CEMP1 SLC6A2 VTN CDH5
USP26 CHRNG HPCAL4 SLC9C2 GSG1 IL23R OR52A1 ZC2HC1B CD34 CACNG3 GPR171 MMP19 ANGPTL4 ANGPTL5 SLX1A TGM2 FRMPD1 RNASE1 FGF6 OR6J1 TNFRSF9 C3orf22 RGPD3 KHDC3L MUC22
BFSP2 CPLX3 TMC2 CHRNB2 LOC105378220 IL18R1 GAD1 RNF148 CATSPERT TYROBP GPR33 SIM1 PLN PLCZ1 SLC1A7 IQCF1 SMPX WDR64 TMEM40 TMEM190 TSPAN8 MCHR1 RAG2 BGN SPMIP11
SPEGNB PVALEF RHEX ACP7 H2AC1 MSANTD5 MYOCOS CCN3 ELFN2 HAO2 OTOS IMPG1 ZNF705D CCR7 PIWIL2 PRRT1 ZAN SH3TC2 GZMM ZIC4 AMBP TLE6 MAP1LC3C SLC35D3 RAB44
OVOL1 SBSN RGS22 FAM228A F5 TRPA1 PARVG LTK ABCB11 PNPLA1 ARMC12 FAM131C SAMD11 MTMR11 GTSF1 TMEM229B ITGA8 RUMY3 ALOXE3 TMEM154 PRSS55 EVPLL TBXA2R HCAR1 ROR1
IL40 VWA7 TMIGD3 PRPH PDZRN4 ANKRD33 CDK20 TBC1D21 SHOX TMIGD2 IL11 CREG2 GNG8 ZNF703 NXNL1 ANKRD65 CERKL CTAGE1 ZDHHC11B AQP8 CXCR4 PTGIR GAGE10 TSNAXIP1 NIPAL2
NCR3LG1 MORC1 CALHM3 ADAM8 ENDOU KLF4 KCNK9 PKHD1L1 SPATA9 CIB4 GBX2 SULT1C4 CNR2 NAT16 RHAG MEPE PCSK5 CCNA1 ZBED6 CCDC78 PRAP1 ART1 UPK1A SYTL4 TRAM1L1
ANKRD2 BEX1 PLA2G5 RTN4RL1 CASQ1 MAMLD1 SLC7A8 SPHKAP SCN3A LY96 ITGA11 NUTM2A PLGLB1 ZC3H11D LRRC19 PRH2 SLC30A10 NT5C1B CD27 LYPD5 VCAM1 CFAP126 LRRC74A RBBP8NL KCNA7
CYP2C19 MEDAG SLC3A1 GABRA2 ILDR2 ADRA1A EFR3A SMARCB1 CD7 MED12L TMEM59 VSIG10L ATP5PD POLDIP3 TNIP2 AK2 PCCB MAPK8IP1 ASB16 ARFRP1 PEX5L TMEM44 MRPL51 AP4B1 C1orf122
HEBP2 PRKCB DGCR6 ECT2L ABL2 PGA5 CD46 METTL2B PREPL PCMTD1 COP1 CSNK1G1 ASMT DEF8 RBM43 ZNF433 SRGAP1 XRCC2 CDC42BPB FITM2 GPR141 DLEC1 OTX1 ASTN2 PRRG1
ARPC3 DDX3X IER3 SMAD5 PARD3 MTCL3 TEN1 CNNM1 TNFRSF11B ADPRHL1 PANO1 CRYGS AK8 ADGRF3 GLYCTK SLC24A4 SEC61G SCAF11 ZNF415 YOD1 TIMM10B SNX27 PARS2 PRORP NAA40
INTU ZFP30 COQ8A DTNBP1 PIKFYVE PIAS1 PPIG POGK ZC3H4 SENP1 CDK5RAP1 ERCC6L2 VWA2 CNP ENGASE SIRT7

Decreased expression (149):
- RAMP1 (receptor activity modifying protein 1)
- SH2D3C (SH2 domain containing 3C)
- TXLNB (taxilin beta)
- ACSM1 (acyl-CoA synthetase medium chain family member 1)
- PDGFRA (platelet derived growth factor receptor alpha)
- BOLL (boule RNA binding protein)
- CTF1 (cardiotrophin 1)
- CCDC81 (coiled-coil domain containing 81)
- IRF8 (interferon regulatory factor 8)
- TMEM233 (transmembrane protein 233)
- IRF2-DT (IRF2 divergent transcript)
- DNAH10 (dynein axonemal heavy chain 10)
- MST1 (macrophage stimulating 1)
- PGAM2 (phosphoglycerate mutase 2)
- FOXA2 (forkhead box A2)
- BTBD19 (BTB domain containing 19)
- RUMY1 (regulator of UNG2 and MKLN1 interacting yippee protein 1)
- HIGD1B (HIG1 hypoxia inducible domain family member 1B)
- CD36 (CD36 molecule (CD36 blood group))
- RTP1 (receptor transporter protein 1)
- IKZF3 (IKAROS family zinc finger 3)
- CCDC38 (coiled-coil domain containing 38)
- SHISA3 (shisa family member 3)
- SLC5A11 (solute carrier family 5 member 11)
- KCNK15 (potassium two pore domain channel subfamily K member 15)
- KCNMB1 (potassium calcium-activated channel subfamily M regulatory beta subunit 1)
- S100Z (S100 calcium binding protein Z)
- SPARCL1 (SPARC like 1)
- IGSF23 (immunoglobulin superfamily member 23)
- BNC1 (basonuclin zinc finger protein 1)
- ALX1 (ALX homeobox 1)
- CAPN9 (calpain 9)
- SPRED2 (sprouty related EVH1 domain containing 2)
- TMOD1 (tropomodulin 1)
- H2BC21 (H2B clustered histone 21)
- INKA1 (inka box actin regulator 1)
- RWDD2A (RWD domain containing 2A)
- TAMALIN (trafficking regulator and scaffold protein tamalin)
- BHMT (betaine--homocysteine S-methyltransferase)
- TBC1D9 (TBC1 domain family member 9)
- ZHX1 (zinc fingers and homeoboxes 1)
- POU2F3 (POU class 2 homeobox 3)
- SPDYE16 (speedy/RINGO cell cycle regulator family member E16)
- LRRIQ3 (leucine rich repeats and IQ motif containing 3)
- SPDYE6 (speedy/RINGO cell cycle regulator family member E6)
- FBP2 (fructose-bisphosphatase 2)
- FRAT1 (FRAT regulator of Wnt signaling pathway 1)
- DOK6 (docking protein 6)
- THEMIS2 (thymocyte selection associated family member 2)
- LRFN1 (leucine rich repeat and fibronectin type III domain containing 1)
- CAVIN4 (caveolae associated protein 4)
- NUB1 (negative regulator of ubiquitin like proteins 1)
- ETNK1 (ethanolamine kinase 1)
- CATSPERG (catsper channel auxiliary subunit gamma)
- H2AC16 (H2A clustered histone 16)
- HINT1 (histidine triad nucleotide binding protein 1)
- GPR135 (G protein-coupled receptor 135)
- CFAP77 (cilia and flagella associated protein 77)
- HS1BP3 (HCLS1 binding protein 3)
- GALNTL6 (polypeptide N-acetylgalactosaminyltransferase like 6)
- STAMBPL1 (STAM binding protein like 1)
- CDCA7 (cell division cycle associated 7)
- PKIA (cAMP-dependent protein kinase inhibitor alpha)
- RAB38 (RAB38, member RAS oncogene family)
- ENKD1 (enkurin domain containing 1)
- TEP1 (telomerase associated protein 1)
- ARMCX6 (armadillo repeat containing X-linked 6)
- BMPER (BMP binding endothelial regulator)
- ATAD5 (ATPase family AAA domain containing 5)
- GTPBP6 (GTP binding protein 6)
- ATG13 (autophagy related 13)
- TSC1 (TSC complex subunit 1)
- MXRA7 (matrix remodeling associated 7)
- MRPL4 (mitochondrial ribosomal protein L4)
- METAP2 (methionyl aminopeptidase 2)
- ZFAND5 (zinc finger AN1-type containing 5)
- CCDC63 (coiled-coil domain containing 63)
- TIGD2 (tigger transposable element derived 2)
- ABCC6 (ATP binding cassette subfamily C member 6)
- SPINK2 (serine peptidase inhibitor Kazal type 2)
- MTERF2 (mitochondrial transcription termination factor 2)
- A4GALT (alpha 1,4-galactosyltransferase (P1PK blood group))
- BCL2L10 (BCL2 like 10)
- USP2 (ubiquitin specific peptidase 2)
- NFS1 (NFS1 cysteine desulfurase)
- CDC50A (cell division cycle 50 P4-ATPase accessory subunit A)
- DDT (D-dopachrome tautomerase)
- TBCA (tubulin folding cofactor A)
- COG2 (component of oligomeric golgi complex 2)
- HSPBP1 (HSPA (Hsp70) binding protein 1)
- RASSF5 (Ras association domain family member 5)
- A2ML1 (alpha-2-macroglobulin like 1)
- PYROXD1 (pyridine nucleotide-disulphide oxidoreductase domain 1)
- PPP1R10 (protein phosphatase 1 regulatory subunit 10)
- TFEB (transcription factor EB)
- BRD3 (bromodomain containing 3)
- CFAP36 (cilia and flagella associated protein 36)
- SLC26A3 (solute carrier family 26 member 3)
- MYB (MYB proto-oncogene, transcription factor)
- MAMSTR (MEF2 activating motif and SAP domain containing transcriptional regulator)
- ZBTB40 (zinc finger and BTB domain containing 40)
- NDUFB7 (NADH:ubiquinone oxidoreductase subunit B7)
- TMEM25 (transmembrane protein 25)
- HSP90AB1 (heat shock protein 90 alpha family class B member 1)
- AURKB (aurora kinase B)
- HCCS (holocytochrome c synthase)
- PODXL (podocalyxin like)
- TMEM276 (transmembrane protein 276)
- CFAP161 (cilia and flagella associated protein 161)
- SOX8 (SRY-box transcription factor 8)
- MSRA (methionine sulfoxide reductase A)
- PRKACB (protein kinase cAMP-activated catalytic subunit beta)
- NAGA (alpha-N-acetylgalactosaminidase)
- ZNF428 (zinc finger protein 428)
- TELO2 (telomere maintenance 2)
- MRPL21 (mitochondrial ribosomal protein L21)
- GSPT1 (G1 to S phase transition 1)
- POLA1 (DNA polymerase alpha 1, catalytic subunit)
- FCHSD1 (FCH and double SH3 domains 1)
- SNX3 (sorting nexin 3)
- SELENBP1 (selenium binding protein 1)
- SHCBP1 (SHC binding and spindle associated 1)
- MRPL34 (mitochondrial ribosomal protein L34)
- MEF2D (myocyte enhancer factor 2D)
- ZNF146 (zinc finger protein 146)
- MUS81 (MUS81 structure-specific endonuclease subunit)
- ZNF425 (zinc finger protein 425)
- KRTCAP3 (keratinocyte associated protein 3)
- CAPN7 (calpain 7)
- WWTR1 (WW domain containing transcription regulator 1)
- RANBP9 (RAN binding protein 9)
- GLIPR2 (GLI pathogenesis related 2)
- MFAP3L (microfibril associated protein 3 like)
- PDGFB (platelet derived growth factor subunit B)
- PRKD3 (protein kinase D3)
- AQR (aquarius intron-binding spliceosomal factor)
- NUMB (NUMB endocytic adaptor protein)
- IGFBP5 (insulin like growth factor binding protein 5)
- NEFM (neurofilament medium chain)
- SRSF3 (serine and arginine rich splicing factor 3)
- CRHR2 (corticotropin releasing hormone receptor 2)
- SLC25A29 (solute carrier family 25 member 29)
- DNAJC30 (DnaJ heat shock protein family (Hsp40) member C30)
- SLC3A2 (solute carrier family 3 member 2)
- WWP2 (WW domain containing E3 ubiquitin protein ligase 2)
- SS18L1 (SS18L1 subunit of BAF chromatin remodeling complex)
- MCOLN1 (mucolipin TRP cation channel 1)
- MED15 (mediator complex subunit 15)
- RBPMS2 (RNA binding protein, mRNA processing factor 2)

Gene list: PMS2
PMS2 postmeiotic segregation increased 2 (S. cerevisiae). This gene is one of the PMS2 gene family members found in clusters on chromosome 7. The product of this gene is involved in DNA mismatch repair. It forms a heterodimer with MLH1 and this complex interacts with other complexes bound to mismatched bases. Mutations in this gene are associated with hereditary nonpolyposis colorectal cancer, Turcot syndrome, and are a cause of supratentorial primitive neuroectodermal tumors. Alternatively spliced transcript variants have been observed for this gene. [provided by RefSeq, Jul 2008] (NCBI Entrez Gene Database, 5395)
